# Interleukin 1β_rat_insulinoma cell line_GDS4332_ligand:186

Organism: Homo sapiens
Source: Enrichr library Ligand Perturbations from GEO
Set type: genes differentially expressed after treatment with a ligand
Resource: http://www.ncbi.nlm.nih.gov/geo/

Up-regulated or higher (325):
AACS, ABCG3L4, ACSL4, ACSL5, AKIRIN1, AKR1A1, ALCAM, ANAPC5, ANAPC7, ARG1, ARHGAP11A, ARHGAP8, ARPC3, ARPC5, ATP1B1, ATP5F1A, ATP5F1C, ATP5MC3, ATP5PD, ATP8B1, B2M, BACE2, BAIAP2L1, BCCIP, BCL10,
BIRC3, CACNB3, CACYBP, CALM1, CAND1, CCL20, CCNG1, CCT4, CDKN3, CERS5, CERT1, CHORDC1, CHUK, CIB1, CKMT1B, CLIC1, CLNS1A, CLTRN, CMSS1, COPS6, CSTF2T, CXCL1, CXCL10, CXCL11, CXCL16,
CXCL2, CYC1, CYCS, DDIT3, DHCR24, DHX15, DNAJB11, DTX2, DTX3L, DZIP1L, EEF1B2, EEF1E1, EHD1, EIF1AX, EIF2AK2, EIF3B, EIF3D, EIF3E, EIF3F, EIF3G, EIF3I, EIF4G2, ELF3, ELOB, ERLIN1,
ETS2, EXOC6, EZR, F11R, FABP5, FAM89B, FAT1, FAU, FBL, FBXO7, FDPS, FH, FHL2, FNDC3B, FRMD8, FSTL5, FTH1, FYRD1, G0S2, GADD45A, GBP2, GIPC2, GLRX3, GRAMD2B, GUK1,
H2AJ, H2AZ1, HMGB2, HMGCS1, HMGN1, HMX1, HOPX, HSPA5, HSPD1, IER3, IFI30, IFI44L, IFNGR1, IGF1R, IL13RA1, INTS13, IRF1, ISCU, ISG15, ISG20, JPT1, JPT2, KDELR1, KPNA2, KPNA4,
KRT7, LASP1, LGALS3BP, LGALS9, LOC100360150, LOC100363783, LOC100365106, LOC100910973, LOC100911177, LOC500956, LOC678880, LOC679739, LOC691807, LRP11, LRRC42, LSM4, LTB, LY6E, MANBA, MAP2K3, MAPK6, MAPKAPK2, MBD1, MED21, METAP2,
MGST1, MICALL2, MMGT1, MRPL12, MRPL22, MRPS34, MSMO1, MTERF3, MVP, MX2, MYCBP2, NACA, NDUFB9, NDUFV2, NFKB1, NFKB2, NFKBIA, NFKBIE, NFKBIZ, NME1, NPDC1, NSUN2, NT5C3A, NUB1, NUCLEOLIN,
NUP210, OAZ1, ODC1, OGFR, OLA1, OST4, P8, PACC1, PAK4, PARP1, PARP14, PARP8, PAWR, PCP4, PDCD10, PDCD5, PDZK1IP1, PGAM1, PIM2, PITPNB, PLAC8, PLPP1, POMP, PPA1, PPP1CC,
PPP4R2, PPP6R1, PSAP, PSMA2, PSMA5, PSMA6, PSMA7, PSMB1, PSMB10, PSMB2, PSMB4, PSMB7, PSMB8, PSMB9, PSMC1, PSMC2, PSMC3, PSMC5, PSMD13, PSMD2, PSME1, PSME2, PYGB, RAN, RAP1GAP2,
RARS1, RBM3, RBM47, RCHY1, RELT, RGD1304704, RGD1305592, RGD1307752, RGD1310553, RGD1562079, RGD1563091, RGD1563348, RIPK2, RNF115, RNF14, RPL12, RPL17, RPL18, RPL18A, RPL32, RPL35, RPL36AL, RPL41, RPL5, RPL7A,
RPS11, RPS12, RPS15, RPS15A, RPS16, RPS17, RPS20, RPS21, RRAS2, RRBP1, RTN4, S100A4, S100A5, SAE1, SAT1, SDC4, SEMA4A, SEMA4B, SERBP1, SLC25A3, SLC2A2, SLC37A1, SLC39A1, SMIM3, SMPD3,
SNRPD3, SNX25, SOCS6, SOD1, SOD2, SPINT1, SRP19, SRRM2, SSRP1, ST14, STAP2, STAT3, SUCLG1, SUGT1, SUN2, SYNJ1, TAX1BP1, TCAF2, TCP1, TJP2, TJP3, TMEM252, TMX2, TNIP1, TP53,
TP53INP2, TRA2B, TRAF4, TRIM25, TUBA1C, TUBB2A, TXN, TXNRD1, U2AF1, UBA2, UBB, UBD, UBE2E3, UBE2L6, UBE2S, UGDH, UQCRC1, USP14, VDAC3, WDR77, YARS1, YBX1, YWHAH, ZC3H12A, ZNHIT6

Down-regulated or lower (275):
GCG, LOC301124, TAGLN2, PTPRN, SSR4, UGT8, CDC50A, GPX3, TMEM59, HNRNPUL1, RPL31, RAB3D, PCBD1, GAPDH, OGA, XPO1, PNMA8B, SUOX, NUCB2, HAP1, HNRNPA2B1, ABHD14B, VEGFA, CTBS, GUCY2C,
VGF, APP, TMEM38B, CACNA2D1, ENTPD3, MBNL2, HSP90B1, COX7B, HSPA8, SCT, LOC681419, SEPTIN9, SCG5, NDUFC1, GCH1, MCF2L, LOC683077, SEC24D, NUDT4, ST3GAL1, SNAP25, PAPOLA, NKX2-2, EIF1, ELOVL2,
HNF1A, RPL27A, CDC42, PGRMC1, TM4SF4, SLC9D1, CHGA, MAGED1, CFL1, SCARB1, LOC363306, GOLPH3, SRSF5, SQLE, TMEM185A, PRPF8, OXR1, AP1S2, RPL11, ENO2, NDUFA3, RGD1306058, ALDOA, GARS1, CTSF,
YWHAZ, MLXIPL, NNAT, ATP6V0C, PRLR, SCD, ATP6V1B2, WSB1, SLC25A1, DSTN, LRRC58, CD99, DHFR, ETNK1, PRSS23, DAZAP2, KLHL7, FKBP1A, REEP6, PCNA, PTMA, CSRP2, COMT, CAP1, MID1IP1,
GHR, MT-ND3, CPEB4, ATP1A1, EMB, ATP5MC2, P4HA1, LOC100912446, HEPACAM2, WNT4, TGOLN2, RABAC1, SLC25A36, COX7A2L, EIF5A, MAP1B, SNRPN, SEL1L, RPS14, UFM1, LDB1, H3-3B, GABARAP, RIMBP2, QDPR,
DYNLL1, GNB2, LOC691995, PFN1, GRINA, FOXJ3, LOC501091, PPP2R1A, DBI, ZFR, CREB3L1, TMEM98, YTHDC1, ZCCHC12, SKP1, BTG3, MAN1A1, SDCBP, GPD1, ATL2, PRDX1, CCK, EGR1, BSG, PPIA,
MCM4, TXNIP, NDFIP1, KIT, UBL3, ATP6AP1, MT-ND2, EPM2AIP1, IDS, RPS24, GIP, MARK3, NDRG1, NHERF1, PEBP1, EIF4A2, VWA5B2, SNCB, PTPRS, UBE2L3, ATP2B1, ACTB, UCP2, EPB41L4A, WDR6,
RPL36A, FTL, POR, PREPL, SERINC1, CDS1, CBX6, NAP1L5, EIF4G2, CST6, PPP1CA, NUDT11, GDE1, RPL22L1, DDOST, NSG1, PDE10A, ZFP706, CST3, TSPAN3, TMED2, RC3H2, MT-CO2, HNRNPA0, EIF4A1,
KDELR2, BTBD3, PRKAR1A, ETV1, NDUFV3, OCRL, DOCK11, HNRNPU, PDIA3, TMEM130, GANAB, ST6GAL1, GOLM1, HMGN3, LOC100912093, STC1, MT-ND1, ARF1, NEDD4, RNF10, PBLD1, HSP90AB1, AHCYL1, MIF, CCND2,
CASR, TPT1, DHX40, IVNS1ABP, RPA3, RAP1GAP, AP1S1, RPLP0, PLCXD3, TMBIM6, ECE1, PRPH, BTG1, LPCAT3, IRS2, RNASEK, STMN1, DCTN3, TMEM109, CD63, PCSK1N, MAP3K12, HNRNPK, ATP2A2, GAST,
GNAS, DISP2, HADH, SSR2, TENT5A, TNS3, ADRA2A, CD164, HBEGF, REEP3, TPM4, RESP18, MT-CO1, COXFA4, KMT5A, BMP3, GLUD1, FGL2, INS1, MT-CYB, SELENOT, BNIP3, PRNP, LRRC73, NR4A2

Study: GDS4332
